Clopidogrel_SW 900
Homo sapiens, Harmonizome dataset Tahoe Therapeutics Tahoe 100M Perturbation Atlas

Clopidogrel perturbation in SW 900 cell line (Tahoe Therapeutics)

Set type: drug perturbation
Association: gene-drug perturbation associations by differential expression of gene following drug perturbation
Measurement: gene expression by RNA-seq

Increased expression (100):
- CYP1B1 (cytochrome P450 family 1 subfamily B member 1)
- SOD2 (superoxide dismutase 2)
- GBE1 (1,4-alpha-glucan branching enzyme 1)
- NPM1 (nucleophosmin 1)
- SOS1 (SOS Ras/Rac guanine nucleotide exchange factor 1)
- PRRC2C (proline rich coiled-coil 2C)
- B2M (beta-2-microglobulin)
- CXCL8 (C-X-C motif chemokine ligand 8)
- P4HA1 (prolyl 4-hydroxylase subunit alpha 1)
- NAMPT (nicotinamide phosphoribosyltransferase)
- ITGA2 (integrin subunit alpha 2)
- MT2A (metallothionein 2A)
- STC2 (stanniocalcin 2)
- FNDC3B (fibronectin type III domain containing 3B)
- MYH9 (myosin heavy chain 9)
- TPR (translocated promoter region, nuclear basket protein)
- CD109 (CD109 molecule)
- SPTBN1 (spectrin beta, non-erythrocytic 1)
- HIVEP2 (HIVEP zinc finger 2)
- HSP90B1 (heat shock protein 90 beta family member 1)
- VEGFA (vascular endothelial growth factor A)
- HNRNPH1 (heterogeneous nuclear ribonucleoprotein H1)
- SEC23A (SEC23 homolog A, COPII component)
- HSP90AB1 (heat shock protein 90 alpha family class B member 1)
- TTC3 (tetratricopeptide repeat domain 3)
- TXNIP (thioredoxin interacting protein)
- KMT2E (lysine methyltransferase 2E (inactive))
- PLOD2 (procollagen-lysine,2-oxoglutarate 5-dioxygenase 2)
- XPO1 (exportin 1)
- HERC4 (HECT and RLD domain containing E3 ubiquitin protein ligase 4)
- SUCO (SUN domain containing ossification factor)
- AFDN (afadin, adherens junction formation factor)
- KTN1 (kinectin 1)
- UGCG (UDP-glucose ceramide glucosyltransferase)
- UBC (ubiquitin C)
- JARID2 (jumonji and AT-rich interaction domain containing 2)
- SMOX (spermine oxidase)
- NDRG1 (N-myc downstream regulated 1)
- RICTOR (RPTOR independent companion of MTOR complex 2)
- GALNT2 (polypeptide N-acetylgalactosaminyltransferase 2)
- ADAM17 (ADAM metallopeptidase domain 17)
- AKAP9 (A-kinase anchoring protein 9)
- BNIP3L (BCL2 interacting protein 3 like)
- CENPF (centromere protein F)
- DOCK5 (dedicator of cytokinesis 5)
- PABPC1 (poly(A) binding protein cytoplasmic 1)
- ESYT2 (extended synaptotagmin 2)
- AKAP12 (A-kinase anchoring protein 12)
- BIRC6 (baculoviral IAP repeat containing 6)
- POLR2B (RNA polymerase II subunit B)
- TMF1 (TATA element modulatory factor 1)
- HIPK2 (homeodomain interacting protein kinase 2)
- CREBRF (CREB3 regulatory factor)
- PICALM (phosphatidylinositol binding clathrin assembly protein)
- SLC2A3 (solute carrier family 2 member 3)
- RAB3GAP2 (RAB3 GTPase activating non-catalytic protein subunit 2)
- TMEM165 (transmembrane protein 165)
- COPA (coat protein complex I subunit alpha)
- DSCAM (DS cell adhesion molecule)
- GPCPD1 (glycerophosphocholine phosphodiesterase 1)
- ELF2 (E74 like ETS transcription factor 2)
- PPP1R15A (protein phosphatase 1 regulatory subunit 15A)
- MGAT5 (alpha-1,6-mannosylglycoprotein 6-beta-N-acetylglucosaminyltransferase)
- KDM6A (lysine demethylase 6A)
- SLC44A1 (solute carrier family 44 member 1)
- TBC1D8 (TBC1 domain family member 8)
- FAT1 (FAT atypical cadherin 1)
- WAC (WW domain containing adaptor with coiled-coil)
- SRRM2 (serine/arginine repetitive matrix 2)
- RNF145 (ring finger protein 145)
- RPS18 (ribosomal protein S18)
- SPAG9 (sperm associated antigen 9)
- NEK7 (NIMA related kinase 7)
- ARRDC3 (arrestin domain containing 3)
- GOLGA4 (golgin A4)
- ZSWIM6 (zinc finger SWIM-type containing 6)
- NR3C1 (nuclear receptor subfamily 3 group C member 1)
- MAP4K4 (mitogen-activated protein kinase kinase kinase kinase 4)
- RAB8B (RAB8B, member RAS oncogene family)
- GOLPH3 (golgi phosphoprotein 3)
- ETNK1 (ethanolamine kinase 1)
- EXT1 (exostosin glycosyltransferase 1)
- RO60 (Ro60, Y RNA binding protein)
- NRIP1 (nuclear receptor interacting protein 1)
- ATP2B1 (ATPase plasma membrane Ca2+ transporting 1)
- ATP2B4 (ATPase plasma membrane Ca2+ transporting 4)
- ASAP1 (ArfGAP with SH3 domain, ankyrin repeat and PH domain 1)
- HDGF (heparin binding growth factor)
- RBPJ (recombination signal binding protein for immunoglobulin kappa J region)
- MBNL1 (muscleblind like splicing regulator 1)
- JMJD1C (jumonji domain containing 1C)
- PCBP3 (poly(rC) binding protein 3)
- ZNF148 (zinc finger protein 148)
- DNAJC5 (DnaJ heat shock protein family (Hsp40) member C5)
- SBF2 (SET binding factor 2)
- SSBP2 (single stranded DNA binding protein 2)
- CUL3 (cullin 3)
- GPC6 (glypican 6)
- TRIO (trio Rho guanine nucleotide exchange factor)
- AKAP13 (A-kinase anchoring protein 13)

Decreased expression (100):
FN1 PTGS2 HSPA5 NRG1 TMSB10 GAPDH SQSTM1 GLIS3 ASPH FTH1 ITGA1 SYT1 HLA-B IFI27 RPL35A HMGA2 TPT1 KCNQ5 POLR2A ACTN4 ARF1 PTMA RPLP1 IFI16 RPS24
RIGI NRP1 GNAS RPL23 S100A6 RPS20 NHS ETV1 LOC112694756 RPS21 HSP90AA1 RACK1 IER3 ENO1 ZC3HAV1 SCD STAT1 PHLDA1 TGFA RRBP1 RPL31 P4HA2 FOXP1 RPL37 RPL37A
ITGA3 RPL12 RPL26 RPS8 DCBLD2 CD55 RPL36 MAP1B HILPDA HMGB1 SNTB1 TENT5A RPL34 RNF213 PARP14 PLCB1 LRMDA RPS28 KPNB1 RPS29 RPL28 FTL ACTG1 NCOA7 GANAB
SDCBP NPR2 GNGT1 S100A9 GLIPR1 LY6E TNFRSF10B KLHL5 DNAH5 IFITM3 RPL38 RPS19 ZBTB20 SEMA3A TRPS1 FAM20C IFI44L BSG TPI1 VEGFC RPS27 EGR1 TGFBI VCAN MARCHF6
